CPC006 SKM1 6H-15-deoxy-?12,14-prostaglandin j2-10.0
Homo sapiens, Enrichr library LINCS L1000 Chem Pert

Set type: genes differentially expressed after treatment with a drug or compound
Resource: https://clue.io/

Up-regulated or higher (113):
- ABCC6 (ATP binding cassette subfamily C member 6)
- ABCF2 (ATP binding cassette subfamily F member 2)
- ADCY9 (adenylate cyclase 9)
- ADH5 (alcohol dehydrogenase 5 (class III), chi polypeptide)
- ALDOB (aldolase, fructose-bisphosphate B)
- AMZ2 (archaelysin family metallopeptidase 2)
- ANKRD12 (ankyrin repeat domain 12)
- ANXA2P1 (annexin A2 pseudogene 1)
- ANXA2P2 (annexin A2 pseudogene 2)
- AP2S1 (adaptor related protein complex 2 subunit sigma 1)
- ARIH1 (ariadne RBR E3 ubiquitin protein ligase 1)
- ASRGL1 (asparaginase and isoaspartyl peptidase 1)
- ATN1 (atrophin 1)
- ATP6V1E1 (ATPase H+ transporting V1 subunit E1)
- AURKA (aurora kinase A)
- BASP1 (brain abundant membrane attached signal protein 1)
- BRD3OS (BRD3 opposite strand)
- BSPRY (B-box and SPRY domain containing)
- C11ORF48
- C21orf91 (chromosome 21 open reading frame 91)
- C2CD5 (C2 calcium dependent domain containing 5)
- CACNA1G (calcium voltage-gated channel subunit alpha1 G)
- CALM3 (calmodulin 3)
- CAND1 (cullin associated and neddylation dissociated 1)
- CAPN10 (calpain 10)
- CAPRIN1 (cell cycle associated protein 1)
- CASKIN2 (CASK interacting protein 2)
- CCL25 (C-C motif chemokine ligand 25)
- CCND2 (cyclin D2)
- CD81 (CD81 molecule)
- CDH3 (cadherin 3)
- CDHR1 (cadherin related family member 1)
- CEP68 (centrosomal protein 68)
- CEP97 (centrosomal protein 97)
- CFH (complement factor H)
- CFLAR (CASP8 and FADD like apoptosis regulator)
- CHD1L (chromodomain helicase DNA binding protein 1 like)
- CLEC16A (C-type lectin domain containing 16A)
- CLIP1 (CAP-Gly domain containing linker protein 1)
- CLN3 (CLN3 lysosomal/endosomal transmembrane protein, battenin)
- CLU (clusterin)
- CNTNAP2 (contactin associated protein 2)
- CRELD2 (CRELD disulfide isomerase 2)
- CYP3A43 (cytochrome P450 family 3 subfamily A member 43)
- CYP51A1 (cytochrome P450 family 51 subfamily A member 1)
- DAPK1 (death associated protein kinase 1)
- DBI (diazepam binding inhibitor, acyl-CoA binding protein)
- DDX18 (DEAD-box helicase 18)
- DDX4 (DEAD-box helicase 4)
- DECR2 (2,4-dienoyl-CoA reductase 2)
- DICER1 (dicer 1, ribonuclease III)
- DMWD (DM1 locus, WD repeat containing)
- DTL (denticleless E3 ubiquitin protein ligase adapter)
- EFNB2 (ephrin B2)
- ELL (elongation factor for RNA polymerase II)
- EMILIN1 (elastin microfibril interfacer 1)
- ENSA (endosulfine alpha)
- EP300 (EP300 lysine acetyltransferase)
- EPOR (erythropoietin receptor)
- ERG (ETS transcription factor ERG)
- ERLIN1 (ER lipid raft associated 1)
- GRID2 (glutamate ionotropic receptor delta type subunit 2)
- GRK6 (G protein-coupled receptor kinase 6)
- GYS1 (glycogen synthase 1)
- HAX1 (HCLS1 associated protein X-1)
- HBB (hemoglobin subunit beta)
- HNF4G (hepatocyte nuclear factor 4 gamma)
- HOMER2 (homer scaffold protein 2)
- HSP90B1 (heat shock protein 90 beta family member 1)
- HSPH1 (heat shock protein family H (Hsp110) member 1)
- IDUA (alpha-L-iduronidase)
- IFNAR1 (interferon alpha and beta receptor subunit 1)
- IFNGR1 (interferon gamma receptor 1)
- IGHM (immunoglobulin heavy constant mu)
- IL17RC (interleukin 17 receptor C)
- KRT5 (keratin 5)
- MAN2B1 (mannosidase alpha class 2B member 1)
- MAPK1IP1L (mitogen-activated protein kinase 1 interacting protein 1 like)
- MARS1 (methionyl-tRNA synthetase 1)
- MELK (maternal embryonic leucine zipper kinase)
- MIA2 (MIA SH3 domain ER export factor 2)
- MLEC (malectin)
- MPC2 (mitochondrial pyruvate carrier 2)
- MPZL1 (myelin protein zero like 1)
- MRM2 (mitochondrial rRNA methyltransferase 2)
- NCK1 (NCK adaptor protein 1)
- NR0B1 (nuclear receptor subfamily 0 group B member 1)
- NR0B2 (nuclear receptor subfamily 0 group B member 2)
- NREP (neuronal regeneration related protein)
- NTRK2 (neurotrophic receptor tyrosine kinase 2)
- NUDT9 (nudix hydrolase 9)
- PDE4DIP (phosphodiesterase 4D interacting protein)
- PHGDH (phosphoglycerate dehydrogenase)
- PKLR (pyruvate kinase L/R)
- PKP3 (plakophilin 3)
- PRNP (prion protein (Kanno blood group))
- PTK2B (protein tyrosine kinase 2 beta)
- RFC2 (replication factor C subunit 2)
- RITA1 (RBPJ interacting and tubulin associated 1)
- RNH1 (ribonuclease/angiogenin inhibitor 1)
- SMC1A (structural maintenance of chromosomes 1A)
- SMYD3 (SET and MYND domain containing 3)
- SPACA9 (sperm acrosome associated 9)
- STIMATE (STIM activating enhancer)
- SYNGR3 (synaptogyrin 3)
- TBC1D1 (TBC1 domain family member 1)
- TCP11L1 (t-complex 11 like 1)
- TEK (TEK receptor tyrosine kinase)
- TJAP1 (tight junction associated protein 1)
- TMEM258 (transmembrane protein 258)
- TRIM13 (tripartite motif containing 13)
- UBE2C (ubiquitin conjugating enzyme E2 C)
- UBQLN2 (ubiquilin 2)

Down-regulated or lower (76):
- ABHD2 (abhydrolase domain containing 2, acylglycerol lipase)
- ACKR4 (atypical chemokine receptor 4)
- ACOT9 (acyl-CoA thioesterase 9)
- ADRA1A (adrenoceptor alpha 1A)
- AFM (afamin)
- AHNAK (AHNAK nucleoprotein)
- APRT (adenine phosphoribosyltransferase)
- ARF1 (ARF GTPase 1)
- ARL6IP4 (ARF like GTPase 6 interacting protein 4)
- ASAP3 (ArfGAP with SH3 domain, ankyrin repeat and PH domain 3)
- ASMT (acetylserotonin O-methyltransferase)
- BBS4 (Bardet-Biedl syndrome 4)
- BCAT1 (branched chain amino acid transaminase 1)
- BHMT2 (betaine--homocysteine S-methyltransferase 2)
- BTBD3 (BTB domain containing 3)
- C1QBP (complement C1q binding protein)
- CCDC40 (coiled-coil domain 40 molecular ruler complex subunit)
- CCDC81 (coiled-coil domain containing 81)
- CDC34 (cell division cycle 34, ubiquitin conjugating enzyme)
- CDH2 (cadherin 2)
- CEMP1 (cementum protein 1)
- CHMP6 (charged multivesicular body protein 6)
- CMA1 (chymase 1)
- COBLL1 (cordon-bleu WH2 repeat protein like 1)
- CPNE6 (copine 6)
- CTNNA1 (catenin alpha 1)
- CYP3A43 (cytochrome P450 family 3 subfamily A member 43)
- DOC2B (double C2 domain beta)
- DPP6 (dipeptidyl peptidase like 6)
- DPYD (dihydropyrimidine dehydrogenase)
- EFCAB11 (EF-hand calcium binding domain 11)
- EPAS1 (endothelial PAS domain protein 1)
- EPB41L2 (erythrocyte membrane protein band 4.1 like 2)
- EXTL3 (exostosin like glycosyltransferase 3)
- FGF2 (fibroblast growth factor 2)
- FPGS (folylpolyglutamate synthase)
- GATA3 (GATA binding protein 3)
- GM2A (ganglioside GM2 activator)
- GTSE1 (G2 and S-phase expressed 1)
- HDAC6 (histone deacetylase 6)
- HLA-DRA (major histocompatibility complex, class II, DR alpha)
- IGFBP1 (insulin like growth factor binding protein 1)
- IKBKB (inhibitor of nuclear factor kappa B kinase subunit beta)
- INPP4B (inositol polyphosphate-4-phosphatase type II B)
- KIAA0319L (KIAA0319 like)
- LEPR (leptin receptor)
- LHX1 (LIM homeobox 1)
- LOC100499177
- MRPL19 (mitochondrial ribosomal protein L19)
- NIPSNAP2 (nipsnap homolog 2)
- NPM1 (nucleophosmin 1)
- NPR2 (natriuretic peptide receptor 2)
- NR3C1 (nuclear receptor subfamily 3 group C member 1)
- NR5A1 (nuclear receptor subfamily 5 group A member 1)
- NR5A2 (nuclear receptor subfamily 5 group A member 2)
- NRAS (NRAS proto-oncogene, GTPase)
- PDPK1 (3-phosphoinositide dependent protein kinase 1)
- PGRMC1 (progesterone receptor membrane component 1)
- PPP1R17 (protein phosphatase 1 regulatory subunit 17)
- PSMB10 (proteasome 20S subunit beta 10)
- PSMG1 (proteasome assembly chaperone 1)
- QTGAL (queuosine-tRNA galactosyltransferase)
- RGS10 (regulator of G protein signaling 10)
- RPS6KA1 (ribosomal protein S6 kinase A1)
- SEC61A2 (SEC61 translocon subunit alpha 2)
- SMNDC1 (survival motor neuron domain containing 1)
- STK38 (serine/threonine kinase 38)
- TGFB1 (transforming growth factor beta 1)
- UBE3C (ubiquitin protein ligase E3C)
- ZNF451 (zinc finger protein 451)
- ZNF821 (zinc finger protein 821)
- ZNF83 (zinc finger protein 83)
- ZNF862 (zinc finger protein 862)
- ZNF91 (zinc finger protein 91)
- ZSCAN18 (zinc finger and SCAN domain containing 18)
- ZSCAN2 (zinc finger and SCAN domain containing 2)
